Organism: Homo sapiens
Source: CM4AI KOLF21J CRISPRi Gene Perturbation Atlas, Harmonizome

Up-regulated genes (278):
ACSL5, ADGRB2, ADM5, ADRB1, AJM1, AKR7A3, ALG10B, ALMS1, ANGPTL3, ANKRD63, APOB, ARGFX, ARHGAP24, ARL10, ARR3, ART4, ASB2, ATAD5, ATP11B, ATP13A5, AXDND1, BAG1, BBS12, BCKDHB, BCL2L10,
BCO2, BGN, BMX, BOP1, BTN2A2, C10orf53, C1QL2, C2CD4D, C7orf57, CABP5, CAPN9, CAPS, CARD6, CBX1, CCDC157, CCDC159, CCL5, CD160, CDC25C, CDHR3, CEACAM8, CEP295NL, CFAP299, CFAP45, CFAP61,
CFAP99, CFD, CHRNB3, CIBAR2, CIMAP1D, CLCN2, CLDN5, CLEC4A, CLN5, COX6A2, CPB2, CRHR1, CSAG3, CTRC, CTRL, CUTC, CXorf49C, CYP1A2, CYP24A1, DDX31, DDX4, DEPDC1, DMRT1, DNASE1L2, DPF3,
DPP4, DPY19L2, E2F8, ELFN2, EMC1, EPN3, EPOP, ERBB4, ETV3L, EXOC3L4, F2RL1, FAM177A1, FAM221B, FLT3LG, FNBP1L, FOLR3, FOXH1, FOXN4, FSHR, GABRA6, GABRD, GDF10, GDPD3, GGN, GJA5,
GMFG, GOLGA6C, GOLGA8H, GOLGA8M, GPATCH3, GPC5, GPR146, GPR149, GREP1, GRK7, GTF3C2, HAO2, HCN2, HDDC3, HGFAC, HMGN5, HORMAD1, HOXA3, IBSP, IFITM5, IL17REL, IL1R2, INSL6, IQCF3, IQCN,
IRX1, IRX4, ISM2, JSRP1, KCNA3, KCNE1, KCNK9, KCNS1, KDSR, KHDC1L, KLF1, KLHL31, KLK14, KLLN, KLRF1, KNG1, KRR1, KRT17, LCN12, LEKR1, LGALS7B, LHX2, LIPH, LKAAEAR1, LMX1A,
LORICRIN, LRIG3, LRRC15, LRRC24, LTBP2, LY6G5C, LY6G6F, MAB21L1, MADD, MAGEB1, MAGED4, MAP3K7CL, MAPK15, MC5R, MDH1B, MEP1B, MESP1, MIMS2, MLN, MTERF4, MTMR11, MUSK, MYH15, MYH9, MYOT,
NACA2, NECTIN4, NFIC, NMUR1, NPAS4, NPIPA5, NSD3, NT5C1B, NUDCD3, NUTM2A, NXPH4, OCA2, OGFOD3, OR10A2, OR10A3, OR2A5, OR2AJ1, OR52N4, OR6B3, OTOA, OXCT2, PABPC1L2A, PAQR8, PATL2, PCDH12,
PCDHB11, PCSK4, PEAK3, PEMT, PFDN2, PHC1, PHF23, PHF24, PIRT, POTEI, PRKAB2, PRKRIP1, PRSS57, PTGER4, PTPN22, PVRIG, RABL3, RASA4, RBBP8NL, REP15, REPIN1, REX1BD, RGPD4, RIMBP2, RNASEL,
RNF213, RNF227, RNF5, ROM1, RPL3L, S100A14, SCG5, SEPTIN8, SERGEF, SERPINB8, SIM2, SLC16A4, SLC25A14, SLC25A26, SLC26A7, SMCR8, SMIM41, SOWAHB, SOX1, SPATA31F1, SPATA31H1, SPHKAP, SPRR2E, SSMEM1, ST6GALNAC2,
STK17A, STT3B, SUN3, SYNDIG1L, TFAP2E, TINCR, TMEM14A, TNFSF15, TPPP2, TRIM55, TSPAN12, TSR1, TTC16, TTF2, TTLL13, TUBG2, UBE2L3, UCP1, UNC119, WFDC1, WFDC8, WNT10B, XCL1, ZBTB4, ZMYND15,
ZNF285, ZNF703, ZNF726

Silenced gene: MID1
